# GSE80098,GSE80366_0_v_5_progesterone_human

Organism: Homo sapiens
Source: Harmonizome dataset RummaGEO Drug Perturbation Signatures
Set type: drug perturbation
Association: gene-drug perturbation associations by differential expression of gene following drug perturbation
Measurement: gene expression by RNA-seq

cells t47d sicontrol 12 hours rnaseq type er+/pr+ cell models line er/pr status drug 10 nm hormone exposure time breast cancer vs cells zr75 12 hours rnaseq type er+/pr+ cell models line er/pr status drug 10 nm hormone exposure time breast cancer (RummaGEO, )

Increased expression (529):
ENPP4, MAGEA6, UQCRH, LINGO1, POLR2G, ITPA, EIF6, BSG, COMT, MTARC1, CT45A10, SH3BGRL2, PSORS1C2, TIMP1, ITGB7, SYN3, NLRP1, EIF3L, TAF10, M6PR, MAGEC2, CNTNAP4, ATP6AP1, AIF1L, SCD5,
NAV1, CSTB, PLA2G6, TNFRSF13C, CHRNB1, COX4I1, NR1H3, CMTM6, RPLP1, C6orf141, SNX7, CA9, PYM1, SMR3B, MAGEA2, BNIP3, CARD11, LTBP3, PRR5L, MROH2A, HOXB6, TMEM258, SMR3A, COX5B, SLC5A2,
TMEM150C, MAGEA3, RPL41, CSAG1, ARHGAP10, NAA10, FMNL3, SLC35D2, PTMS, RPS4X, MTNR1B, PRAM1, PRRX2, ITM2A, DDOST, ITGA5, PTRH2, KCNQ1, RPS6, LAMP1, BAHCC1, SEMG1, PRKAG1, ANP32B, GET4,
FKBP10, DMTN, VCX3A, MBOAT7, CALY, PROCA1, GOLGA6L7, PAX8, SLC16A3, STK31, SMUG1, MALL, RSPO4, MYO3A, ZNF208, SEMA6B, EVPLL, TOMM6, DPEP3, SLC5A10, ALOX15, MRPS26, HRH2, OVCH2, MZF1,
NEU4, SELENBP1, KCNAB3, S100A9, GTSF1, NDUFAF3, CDH10, TESMIN, NCKAP1L, RTL8B, SEMG2, NSDHL, IQSEC3, SLC27A2, TECR, CTSL, LBHD1, RNASEH2C, KCTD12, PGM1, CCDC169-SOHLH2, CTSV, LTF, VGLL1, QNG1,
GAGE12F, FOXR2, BOLA1, HSPE1, H3Y2, TNNT2, LAGE3, TAF15, IRF3, RTL8C, RNF224, TSKS, ADGRF4, ZNF511, PLEKHB1, CST3, GSTK1, KRTAP5-3, CALHM2, HPSE2, COPS7A, SEC11A, P4HA1, TMEM74B, TGFB1,
MUC20, LIPT2, PDIA4, PAGE4, ARHGAP6, MSRB2, HMGA1, TINAGL1, SLC2A10, GPR173, CD74, EYA2, SLC50A1, FREY1, VEGFB, MAP7D3, CD1D, MGST2, HDAC1, ARHGEF25, ZDHHC2, ALG2, NUAK1, MAGEA11, PPFIA4,
TMEM223, MPZ, RPL22L1, HM13, DCAF4L2, SAP25, SCG2, PAQR7, NKX2-2, CTSC, CACNA1F, SPCS1, RPS8, MRPL51, PALM3, SRPK3, ING4, PHLDA2, ACE, BEND7, HEYL, LIFR, PDPK1, C19orf53, AGPAT2,
CDC42EP5, IGF2BP2, MDK, CD63, HLA-DRB1, CYB5R2, PASD1, ZDHHC8, KIF16B, CTSF, RPL30, NDN, PABIR2, GUCY1A1, EGLN1, CYSRT1, DDTL, PTPN6, LPAR5, ITLN1, NKPD1, SSX2, MAGEA10, XAGE1A, ALDOC,
TTC7B, FAM3D, ANKRD30A, ARAP3, TCF7, PLEKHA2, MMRN2, MAGEA12, ENTPD8, ZSCAN1, GPN2, EHBP1L1, SEC61B, SLC1A6, SLC35H1, ARMCX4, HEXA, SLC29A1, HEY1, TMEM178B, VWCE, GAGE2E, CPVL, ZDHHC18, DPM1,
H3-3B, PPAN-P2RY11, ORMDL2, SPARC, UBAC2, SSX2B, ANTXR1, FUOM, SIX2, RCOR2, C12orf57, BRCC3, GAPDH, APOD, ATAD3C, VLDLR, KANTR, DDN, TXNDC12, ITGA2B, TMEM208, HSPA6, HAPLN3, ADGRB1, HOOK2,
MAGEC1, GJB5, CYB561, B3GAT3, DHRS11, TNS1, ANKH, BCAM, KCNQ2, FAM3A, DPM2, IGF2BP3, OVGP1, GABRA3, COL9A3, RAC2, HNRNPA1, EMG1, DERL2, MTA3, COQ8A, KATNAL2, DOK4, KCNV1, QPRT,
TMEM98, PABPC4, EPB41L1, SLITRK3, RASGRF1, VWA5B2, CAMK2B, RPL3, PLBD1, B3GNT3, HDGFL3, LRG1, HPRT1, STON2, FUT4, MYH7, SNCG, MYT1L, SNRPA, QSOX1, CHMP2A, GPC4, SLC5A5, APLP1, SSR2,
TMEM243, GABRB3, PLAG1, UPK2, FUCA2, METTL26, ZNF577, ATP13A1, VCX3B, SLC39A3, PLEKHG4, ACTL8, GAGE12G, AGAP2, DGKK, SMIM45, COX17, CMTM8, VCX, PDE4A, DNAH1, ATP2A1, PFKFB4, EIF3I, RGMA,
FNDC5, GAGE1, GPX3, TBX2, TPI1, SH3TC1, COA6, SIRPA, SCAND3, TMPRSS4, UPK3B, LDHB, EBI3, MAOA, EIF3F, ERO1A, ATP7B, WWOX, DPM3, CASKIN1, APBB1IP, HLA-DMA, ABCD1, TAPBPL, TLCD1,
SAGE1, SLC6A11, ADGRD1, DNAJC14, RPS3, F8A1, SNRPD2, NKX2-5, DLGAP1, BLOC1S1, GJB3, FGF17, ANKZF1, ITGA7, CHID1, ZBTB12, SSR4, SURF4, FZD8, PTPRG, EGFL7, TRMT112, ATP5MJ, DMD, RPLP2,
FAM50A, RIMKLA, TMBIM6, DNASE1L1, TFF2, SRMS, CA5A, MRPL53, COL9A2, FIGNL2, GKN1, SPAM1, RPL7A, RPL37A, IL11, C12orf56, MACROD1, FGF11, SEPTIN1, NBPF15, CTSH, TNFAIP2, EPHX1, ZNF384, CFB,
IKBKG, WNK4, TMEM54, LTBR, GNPDA1, TPT1, ELOVL6, VASN, NLGN3, POP7, PYCR2, SLC2A5, RHBDL1, RPS17, ARV1, PLOD1, PGM2L1, TMCO1, PRKAR1B, SLC6A17, KCNH8, NOMO2, TNFSF13, CALN1, SAXO2,
BCAP31, PIANP, FOLR2, CLK3, MRPL50, FKBP2, GOLGA6L9, COL11A2, RTL8A, CXCL17, ZNF185, MLF2, RPRML, SMIM20, OTOG, RNF145, PEDS1, RNF17, LETMD1, JMJD8, UCP2, FKBP1A, NME4, RPL15, ZNF853,
NXF2B, MRPL13, RDH5, GATD1, BANF1, SCARF2, RNASET2, FUNDC2, RPL19, GJC2, MRPL30, AOC1, RGS11, FAM81A, TKT, PPIB, EMB, P2RX2, NPIPB7, GBGT1, SH3KBP1, UBL5, IGF2, ACAP1, CD83,
PFDN6, P3H4, PDIA3, YPEL2, F8, COL4A4, CSAG2, NPAS2, CD40, GDF11, DCAKD, MAGEA1, ESPNL, DND1, BLMH, CERCAM, HNRNPD, NCAPD2, VCF2, NXF2, SPINK2, CLN8, PTPN18, GLRX5, CNPY2,
MOCS1, CCNQ, PMEL, PIH1D1

Decreased expression (930):
KCTD3, SRRM2, TOR1AIP1, ADM2, SPRED2, ATP6V1A, AKR1B10, USP6NL, SDHA, TBC1D16, PTPN21, CCDC127, GPX8, SUPT16H, DENND3, ADGRL3, SETD9, PHKB, UBE2D2, TRIO, GTF2E1, IFITM1, TENT2, ADGRB2, SUMO2,
UBL3, PCDHA11, FBXL18, ZFAND6, SERTAD1, ARAP2, PSMD5, BRWD1, GRIK3, NINJ1, FAM53C, DLST, AUTS2, TOB2, DDX6, TNKS2, ITGB1, STAT2, MX2, RPAP1, PIGU, DDX17, RAB6A, TNS4, IFITM3,
FOXJ1, APP, RRAGB, TUG1, ELMO2, MTOR, ANK3, VPS13D, EPM2AIP1, CCL5, TRPM8, DCTN4, PCDHA3, KRT23, TADA2B, MGP, TTC5, CSTF2T, CYP1A2, HSPA8, KCNK6, PHLDA1, NNT, NADK, MARCHF8,
CEP104, BRD9, CERS6, OXCT1, CRYM, WDR31, ZKSCAN1, CDK12, SECISBP2, MTHFR, FLCN, PCDHB9, TLK1, CDC42BPA, PARP2, FCGRT, ZBTB35, RASEF, SIPA1L3, TAOK1, APOE, OAS2, NSF, CHLSN, CUL4B,
BCAS1, USP32, GNB1, PSMD2, PHAX, FNBP1L, NLRX1, VAPB, ITSN1, ETV7, MIDEAS, GOLGA3, PCDHB8, ITPR1, SMARCC1, PTPRA, OSBPL7, CYTH3, ABL1, ZC4H2, ICOSLG, STRIP2, CTBP2, ANKHD1, BRD8,
RORA, NT5DC3, MYO5C, TUBA1A, TRIM33, RNF44, MED13L, TRPC4AP, SLF2, ARMC1, ACTR10, AFF1, SWAP70, PCLO, OCRL, CTC1, ADRA1B, SGPL1, ATP6V1H, IFT70B, TTC39A, UTRN, POLE3, ANO6, CYFIP2,
TNIK, APOL6, TRAPPC6B, PTGES2, SH3BP4, LRIG1, ZNF445, PFN2, RAB3GAP2, MARCHF6, REXO2, DUSP12, PTK2, PABPN1, EFNA5, DGKD, CREBBP, RALGAPA1, ADGRG6, KIAA0586, SPRING1, CAND1, RERE, SKI, PSME1,
ACOT9, CDC42SE2, PXDN, IL4R, RAPH1, WASHC2C, TJP1, ALOXE3, SLC3A2, GIGYF2, PCDHB16, ZMYND10, WBP1L, METAP2, EHD2, GCC1, NDST2, UBAP2, SIPA1L2, ATP10B, CD47, SP100, SH3RF2, PTCD2, KDM3B,
UBE2L6, WDR6, HIVEP1, NOTCH1, PARK7, DDIT3, NLN, CAMKK2, TTC3, MAP4, SNAPC3, ATXN1, H1-0, NRP1, POU6F2, MAPKAPK2, ZC3H4, LRRIQ1, LAP3, SDR16C5, RASA3, KLF8, TBC1D9B, YTHDF3, KCNF1,
RIGI, PELO, GPBP1, ERBIN, SLC38A1, TMEM50B, BLVRB, MIER3, KITLG, SGMS1, VPS36, FJX1, ZNF439, GDF15, LRRC42, CBX1, HELZ2, NAA50, PTGER3, RND3, CDK14, PCDHGA1, RPS6KA6, ZFP1, PJA2,
ABCC11, CHD1, APEX1, KDM6A, CDK5RAP2, MPP2, PPIA, TYW2, VEZT, ELMOD3, OGT, MYD88, ARHGAP45, DTD2, PTPN11, TRIB1, CEP126, RAB32, LTBP1, IPO11, TMEM62, KIF21A, GNB4, ZNF852, CPNE8-AS1,
ANXA3, TMSB4X, CELSR3, SSU72, IFI27, ARHGAP23, MTMR12, PSME2, SLC12A7, MEX3A, AP3M1, ZNF655, N4BP1, DHX15, CEP120, OGDH, UBA1, NELFCD, SLC7A5, DTNA, ANXA7, IRF7, KAT6A, ZNF512B, INO80,
AKAP6, CCDC6, MTCL2, SYDE2, MYCBP2, ZXDB, MAML1, CYB5D1, KCNN4, SEC14L2, ETFA, SORCS1, LATS2, LURAP1L, MORF4L1, ZNF532, KIF1B, SLC38A2, ZNF346, ATXN7L3B, EIF3C, IRF9, CES3, RBM15, CPEB2,
CPE, MKRN2, MORN4, NCOA3, ZFYVE26, RHOB, PNMA1, USP18, DDX60, KCNC1, SLFN13, AK1, PHLDB1, DHX58, CLIP1, APAF1, LOC102724560, CMPK2, LRP10, TRAK2, ZNF772, TANC2, SP4, KHNYN, TINF2,
SIPA1L1, AP3B1, VPS18, DOP1A, IFIT2, PCDHGB4, SBDS, NCOA4, HEG1, BICD2, ZNF140, YWHAG, EXPH5, GRB2, CEP97, EXT1, SNX18, MAPK14, DEGS2, ZMAT2, LGALS3BP, DIP2B, ZNF33B, NTN4, HLA-B,
PYCR1, AJUBA, IFI35, CHD8, HMGCR, IGF1R, AGRN, HERC1, POLR3A, GTF2I, ICE1, DYNC1I2, OGA, DYNC1LI2, KYNU, PARP10, SLC22A5, C5orf24, SAMHD1, EEA1, PRMT5, ZBTB21, PCDHGA10, PLK2, MEGF6,
ICMT, HECTD1, MAST4, AP4S1, ERGIC1, TPM1, ZFR, AHNAK2, DNAJC6, CNN3, ARHGEF10, SLC12A4, MRFAP1L1, UBE2G1, WASHC2A, MAPKBP1, DYNC1H1, COG5, RANBP6, UBR5, HDAC6, IRS2, ZNFX1, INSM1, KMT2A,
MTREX, MARVELD2, SYT8, KLHL7, PHF20, FERMT2, APBB2, FAM91A1, EXOC3, TBC1D30, PRPS1L1, NDUFA10, CASP7, AIDA, IFIH1, MEGF8, BCL7A, SPINT1, TRIM69, KLHL9, B2M, RTN4, MTNAP1, OAS1, PLSCR1,
RUNX2, FLII, DUSP16, PFKFB2, UBR1, KIDINS220, ARHGEF16, HDX, YOD1, PROC, SLMAP, NCOR1, PDGFB, PROB1, TFF3, ERAP2, DRAXIN, CXADR, CACNG4, TRIM21, IFI44, YIPF1, WDR7, CD24, SHROOM2,
CAMTA1, PAWR, BDH2, PDZRN3, TTYH3, CBL, NCOA2, AKNA, PWWP3B, BLOC1S2, PGCKA1, TAB3, TEAD1, NIPAL4, RNASE1, B3GALT6, CSE1L, KCNK2, SPTLC3, COG1, WSB2, PMP22, SOWAHC, WDFY3, ASAH2B,
SEC16A, CRELD1, TSPAN13, ISG15, PIP4P1, DCP2, DDX46, CLDN1, PRKCZ, RNF19A, BDP1, GATAD2B, KCTD7, ZNF671, CDC42BPB, PPP1R27, NUP98, ZNF134, NMT2, TEP1, ASNS, NDST1, HOXC13, UBN1, PRORP,
MATN3, PSMB8, ECT2, TAB2, MYO9A, CANT1, TRIB3, PARP14, FGD6, SLC9A3, THRA, WAPL, ATP6V1B2, ZNF629, OASL, TGFB3, ZFR2, KRT17, ZFYVE19, TET3, SAMD4A, DTX3L, LASP1, H2BC21, MAP3K1,
CTPS2, ARHGAP5, PBX1, TRANK1, NFIX, TPRG1L, PRDM2, NEK6, ZNF609, ATP6V1G1, PREX1, DDX5, PTTG1IP, RBMS2, OLFML3, ATG3, SLC35E2B, DLL1, SENP5, GSK3B, RETREG1, DGLUCY, ARHGEF17, WARS1, MB21D2,
SPNS1, ABLIM1, AARS1, TFCP2, ZNF37A, ANAPC5, SERINC1, ASAP1, PRRC2A, LRRN1, POMT2, PML, XPC, FEM1C, TMEM268, RNF31, SLC25A16, SEC23A, STRN3, ZBED6, NFIA, TBCCD1, SUN1, FAF2, PHF2,
SRI, FAM193A, EXOC7, AFF4, ATG16L1, IQCE, RTF1, LNX2, VEPH1, ZNF441, RABGAP1, STAT1, GART, ARHGEF12, USP54, FKBP3, MACC1, JPH2, PRRC2B, SLC4A7, IFIT5, PCDHGA7, FZR1, SIDT1, SCYL2,
FBXW2, DAG1, PIP4K2B, HSPA9, ARID1B, RBM23, CYP2R1, CEBPG, NABP1, ANKRD17, DCTN1, TYRP1, DHX29, SKIC3, DAAM1, CRISP3, GAB2, CSGALNACT2, ERBB4, SATB1, USP53, TDG, TNRC6A, ABCC12, SLCO3A1,
C19orf33, NDC1, SCRN1, CEP15, IFIT3, PPP1CB, DGCR2, PHACTR1, ARHGAP35, HERC6, JMJD1C, TCF7L1, BBS10, CEP72, SKP1, MSH3, RGMB, AGR3, IFNL1, CHD9, RASL11B, LARP1, RRAGC, KDM5B, RECQL5,
PRPSAP1, NCKAP1, CIPC, GRIK4, NBEA, ID1, PRSS51, CRYBG1, ATP6V0A1, UBE4A, GOLPH3, IFI6, ERCC6, DMXL1, USP43, TOGARAM1, PCDHA5, LDLRAD3, FLNB, PCDHB13, ZBTB11, IGF2R, PCDHGB1, SEC14L1, SPTAN1,
PPP2R5E, ZNF106, DIP2C, CTNNBIP1, TRAM1L1, GARS1, ASS1, DGKQ, RPL22, PPP3CA, RAPGEF6, ZBTB38, ZNF28, RANBP17, RBM22, RCAN1, MIA3, EPC1, PRMT2, RBSN, HID1, OSBPL3, HNRNPH3, MAP4K3, IARS1,
SUDS3, MAN2A1, GNA13, UBE2Q2, SON, EIF2AK2, PARG, TMEM47, CGREF1, BST2, XPO6, ID4, NUMB, UBA7, PTPRJ, MTHFD2, ADAR, EPSTI1, KIFBP, PPP4R1, TRIM56, ENTPD7, TMEM25, YLPM1, GGA3,
PSMB9, UBE2E2, SRCAP, KDM2A, ACIN1, PUM1, PIK3C2B, BBOF1, NR3C1, SEPTIN11, LRRC3, AMMECR1L, PDLIM5, DNALI1, ZNF623, TMEM106A, FAN1, VAT1, HUWE1, DIP2A, SMCR8, MTFR1, ZNF736, FGFR2, FOXK2,
OSGEP, CELSR1, DIXDC1, TNFSF10, SEC31A, PARP12, PCDHB14, RSAD2, HIPK1, LYST, SARS1, DDI2, FANCF, ZC3H7B, BLTP3B, IFT46, CAMSAP1, C6orf132, MX1, ALDH3A2, ARRDC3, EDN1, TAF7, MICAL3, PARP6,
VPS26B, ATOSA, LUZP1, JUN, IFIT1, NIPAL3, NSD1, VIPAS39, MAGED2, AREL1, CPLANE1, NALF1, DQX1, KLF13, OAS3, TFRC, CTSD, PSTPIP2, SEC24A, FBXW11, C14orf132, SLC48A1, KMT2E, DSTN, TOX4,
VAPA, EAF1, KIF3B, WHRN, VPS33A, CCNJ, IRS1, TSPOAP1, FYTTD1, TRPS1, SYNPO, TXNRD1, ANGPT1, PTGER4, CCDC194, SAMD9, SUGP2, PI4KA, SRP14, SLC24A3, CYBRD1, ARID5B, REST, BAZ1B, CLSTN1,
PAMR1, ASPM, MARCHF5, TAC4, RNF213, PLEKHF2, ADD1, SRGAP1, C12orf60, GPC2, SLC7A6, FDXR, REEP5, VAMP3, CAMLG, AOPEP, FRYL, KIRREL1, JPT1, ANXA6, SETX, MAPK6, ZFP36L2, CRAMP1, PCDHGB5,
OSGIN1, SMARCA1, CSTF1, SELENOP, SNAP23, PITRM1, ARL8B, SETD5, DOCK4, TRIL, BCL2L2, KIF5B, SAMD8, DSCAML1, PRRC1, DCAF5, SORT1, KIF2A, HLA-A, H1-2, UBTD2, MICAL2, VPS39, FBXO38, PARP9,
HLA-F, FNDC3B, DUSP3, HLA-C, CDR2L, ZNF33A, NOP9, DBNDD2, DHRS2, RTL10, XAF1, SLC40A1, RNF114, WIPF2, HECTD4, C6orf62, REEP3, GABRG2, PPP2CA, MCC, AKTIP, PKN2, SOX4, GMPR2, PCDHGB3,
DDX20, PI4KB, AMOTL2, CSNK1D, CDKN2B

Study: GSE80098, GSE80366
Link: https://rummageo.com/term-search?q=GSE80098,GSE80366
